Organism: Homo sapiens
Source: Enrichr library L1000 Kinase and GPCR Perturbations
Set type: genes differentially expressed after knockdown, knockout, mutation or overexpression of the named gene
Resource: https://clue.io/

Up-regulated or higher (300):
TRPC3, EEF2, CCDC93, HLCS, CRYGB, NR2E3, EXOC7, HTR7P1, TECTA, FOXD3, SPTLC3, CEP290, JPH3, GRIK3, NCR1, PDE1B, RALGPS1, BBS9, KIR3DL1, NFKBIE, MIA2, ADRA1B, PRMT2, LINC01963, MORC2,
VWA7, MYO3A, GUCY2F, RGS14, TK2, WDR6, PDIA2, FOXO4, CRHR1, IL1RAPL1, LRRC23, GON4L, KLRA1P, NR5A1, GALK2, ING2, EXOSC1, ANO2, RFX3, GEMIN8, MYCT1, PLA2R1, NSUN7, RPL29, OR3A1,
PIN1P1, H4C8, ADRA1A, PPOX, CLCN7, GPRASP3, DRC3, IDUA, ZBTB3, PCDHGA11, GP5, VHL, COL4A3, PIN4, SLC4A10, IGH, ANKRD26, AGBL3, GLRA3, RBM12B-AS1, LOC100127886, ZNF214, MAGEL2, HOXD3, ZBTB33,
MTOR, DIABLO, DNAJC28, DSTYK, EPB41L5, BFSP1, HLA-DRA, PCDHB17P, ANKRD12, SETD2, ZNF174, PRKN, CNOT4, PKD2L2, C19orf73, CSPP1, RPS2P45, ENOX2, PDE6A, C2CD2L, RPS16, TTLL3, GCM2, RNF122, ZNF407,
LINC00115, TIGD6, B3GALT5, ZNF3, FKRP, OR11A1, PLD1, TP53AIP1, KANSL1L, SPICE1, DNASE1, WNT6, YTHDC1, OPA3, KCNA4, TBX1, IFNAR1, EPB41L4A, RAB40A, ZNF609, ZNF234, PWP2, PABPC1, ZNF493, SLC2A11,
COQ7, ZNF696, OR7E19P, NRDE2, SOX30, PDE11A, B3GALT1, RAD52, CCDC121, GNAS, AVPR1A, CFAP43, ZNF391, DVL2, PACRG, PRRC2C, ZBTB40, CTAG2, CISD1, NDUFAF7, CAMKK2, H2BC13, ZNF287, DLX4, PCDHB3,
GARNL3, GNRHR, RAB9BP1, DRD4, MAK, SIM1, KLRC4, GLRA1, PCDHA9, LINC02249, MID2, PPIAL4A, COL8A1, ATP6V1C1, ADAM12, FAM204A, ZNF197, RRAGB, SP3P, CTC1, OGFOD2, BTBD7, KIF16B, TDRKH, CT55,
SEC14L4, PCDHGB6, HIC1, STX2, AP4M1, KNL1, SCN2B, EFNA4, HTR1D, KIDINS220, USP49, CARD14, TAS2R9, SNTG2, LOC100287387, DOP1B, VPS53, GRIP1, KCNK13, ZBTB48, HMGB1, MEGF6, CERNA1, FLJ20712, CACNA1E,
ARHGEF11, PDE10A, STAMBPL1, TLL1, SBNO1, CYTH2, KLHL20, ZNF780B, PPY2P, IMPG1, H2AC15, ABCB9, S100G, SMAD5-AS1, PRDM2, IL23A, BPESC1, PROZ, RUNX1T1, HEXA-AS1, GRK4, RASAL2, BCO1, SLC2A4, BLZF1,
TNN, RNF2, DYM, PTPN6, C1orf35, SEMA3D, ZBP1, CELF3, CDY1, MINDY2, PBRM1, CLCN6, RAG2, TSKS, FAM20B, PDC, TSGA10, MAGEC3, CPEB3, FGF18, OR7A10, PKNOX1, ZNF80, LOC155060, C22orf46P,
RPL3, GLP2R, PHF14, H2BC17, ATP2B3, RBM48, KIF25-AS1, VPS50, CEP104, CACNA1B, VPS13B, PSORS1C1, DMC1, WASHC5, SCN11A, PCDHB8, CCDC144A, CACNA1G, LILRB5, LHX1, HNRNPA3P1, SKIL, DDR1-DT, ATG4A, LOC257152,
NEK1, CHRNB4, SIRT4, OR7C1, KIF24, UTF1, ERGIC3, PLAAT2, ARL15, TBR1, SQSTM1, VN1R1, GPR25, IGHV5-78, TMOD2, OSGIN2, PAX3, KRT12, MROH9, HTR2C, FOXH1, CEP135, RPL11, KCNJ13, CEP162

Down-regulated or lower (300):
DAB1, ASH1L, LIMK1, CMPK1, NPPA, HLA-DRB6, MRPL19, CASR, TUB, CBL, CEP15, LOC100505870, RPL7, STRN, HLA-DOA, KEAP1, CYP2U1, LMO1, RTCA, PLEKHG3, FGF16, PTCH2, INSRR, EYA3, GJA9,
FSCN3, TAF6L, RDH8, TEX28, KCNMB2, KLK15, XIST, MYOZ3, LOC100130741, OSBPL7, ZNRF4, IL21, RIF1, INTS1, KIR3DX1, RNF126P1, GAST, KLHL35, NCLN, CCR4, DGCR2, NKX6-1, ABO, KRT37, ZNF335,
DR1, ART1, EVX1, CSNK1G1, RPL13, KRTAP5-8, TIMM9, ADAM18, KRT33A, SLC66A3, KRT33B, PCDHB1, GPR45, FSHR, MBTPS2, PFN1, CRYGC, GRM8, MEPE, PPP1R3A, FAM120C, BUB1, KLHL25, NCKIPSD, CNGB3,
GJD2, ATP13A3, KPLCE, MTERF3, LMAN1L, PRKACA, WRNIP1, LDHA, GADD45GIP1, FRMD4B, PRAMEF11, CGREF1, ZMYM6, GSTT4, EDA2R, KRT9, SLC22A2, HPS6, TAF2, AKT2, KSR1, SLC39A2, PGAM2, ACKR2, MYO15A,
ZNF221, GRIA4, TFDP3, GABRA3, BTNL2, SAA3P, XKR8, POLR2C, CAV3, TNS4, SPAG11A, RUNX2, SLC35A1, MIF, MAFK, RRH, PTPRJ, HLA-F-AS1, RPL5, KMT2D, ARSF, SLC7A1, ADORA1, PYGM, BAG3,
LINC01565, RPL12, TBX6, CHRNE, IL9, RHO, RPS6KA6, DLX6, IL12RB1, EPHA1, TRBV10-2, STARD8, KCNH6, HNRNPD, DGKQ, MYOM2, ADGRG1, NPLOC4, HNF4A, SLC9A3, CKMT2, CBX2, IL3, BAK1, API5,
HAP1, DUSP11, SNX29, IFNA6, OCM2, GPATCH2L, PARL, CRYBB3, TRIM25, SLC8A1, FRMD1, JMJD6, CRHR2, MFN1, BRF1, HS3ST3B1, PHAF1, SPR, ATG10, DKFZP434A062, MBD2, FOXP3, MTNR1A, TUBB6, ZNF771,
LOC80054, CACNA1S, RPL13A, MKRN3, MT4, PSMD2, LOC100130331, ADAM5, TAS2R16, FRMD8, RPL27, MKRN7P, ZNF408, TRPC2, MYC, MIR622, HTR7, F2RL3, OPA1, DCAF15, S100A5, OR2F1, VSX1, KANSL3, NPVF,
SIRPB1, GNL3LP1, TGFBRAP1, ASIC2, RAX, TBC1D1, GUCA1B, SPRYD7, HEYL, ASB7, TPT1P8, SLC22A11, OPN1SW, VDAC1, ZNF154, LOC100287483, NOS1, SKIC8, GOLGA8G, SCNN1G, KCNC4, GRK2, PRAMEF12, HABP4, SCAND2P,
TCTN1, MATN1, E2F2, DCAF1, STMN3, CAPN11, RPS7, LDB3, CRYGA, GJB4, ARHGEF15, RIC3, N4BP2L2-IT2, DRICH1, RGSL1, DNAJA4, FGF23, PPIA, NR6A1, ZNF550, MTMR8, CHRNG, ZNF280B, PSMD13, ODF1,
HAUS5, OR2H1, FBXO22, CACNB1, ASIP, ACOT11, KLHL1, SLC34A1, POLG, IQSEC3, ULK4, BMAL1, KCNH1, TOB1, RNF39, QPCTL, HOXB9, ESS2, FAM224A, LPCAT3, MYL3, H4C6, SEZ6L, PDZD7, LIMD1,
ADCY2, SLC39A9, TACR2, ATF7, SLC28A1, OR1E1, TPT1, SYNPO2L, KCNC3, ACTB, PRKCA, ID2B, EEF1A2, KRT38, AOC2, TNFSF12, HCG4B, RAN, ASMT, ADAMTS8, KLF15, DNM1, BTF3, WNT8B, GSN-AS1

Set: GPR56 knockdown 96h MCF7
